Organism: Homo sapiens
Source: Enrichr library LINCS L1000 Chem Pert
Set type: genes differentially expressed after treatment with a drug or compound
Resource: https://clue.io/

Up-regulated or higher (22):
AOPEP CLU CRP FGFR2 FNBP1 HAL IGFBP5 MT1F MT1G MT1X NAV2 NFIB OPHN1 PMP22 RARRES1 RFX5 SCD5 SCRG1 SOX9 SYT17 TGM2 WFDC1

Down-regulated or lower (40):
F13A1 ATF3 TCL1A S100A8 IL6R LAMC1 FRMD4B TXNDC9 CILP ADH1B MAGEA3 CCL20 GPNMB SELENOP VCAM1 RGS5 AKR1C2 IGHM PLAC8 MLF1 GPC3 UGCG AMACR DST PRKCH
PDGFC SFRP4 IL32 LAMC2 LIPT1 BPHL LAMA3 ADRB2 FHL1 TCF4 PDLIM3 POLE2 MAGEA6 AREG KRT8

Gene set: LJP005 HS578T 3H-WH-4-025-0.12
